BRD-K07303502_Arachidonyl trifluoro-methyl ketone_EFO27_6.0_h_80.0_um
Homo sapiens, Harmonizome dataset LINCS L1000 CMAP Signatures of Differentially Expressed Genes for Small Molecules

Set type: small molecule perturbation
Association: gene-small molecule associations by differential expression of gene following small molecule perturbation
Measurement: gene expression by L1000 assay

Increased expression (124):
1060P11.3 ABAT ABHD4 ADIRF ATF3 ATF4 BAG3 BLNK BPGM BTG2 C5AR1 CCNG2 CD52 CD55 CDKN1A CEMIP2 CHAC1 CHI3L1 CHIC2 CLC CLU CSRP1 CTH CX3CR1 CYP1A1
DDIT3 DDIT4 DNAJB1 DNAJB4 DUSP1 DUSP6 ENTPD1 FGL2 FLI1 FOSB FOXO4 G0S2 GABARAPL1 GADD45B GLRX GPRC5A H1-2 HBP1 HDGFL3 HERPUD1 HES1 HMOX1 HOXA5 HPSE HSPA1A
HSPA2 HSPA6 HSPH1 ID3 IER5 IFITM1 IGHD IGHM IGKV1-5 IGKV4-1 IGLJ3 IGLV2-23 IPO13 JUN KCNJ2 KCTD12 KCTD5 KDM5A KLF4 KLHL24 KLK6 KRT14 KRT6B LDOC1 LEF1
LGALS3 LST1 MAFB ME1 MGP MMP1 MT1E MT1F MT1G MT1M MT1X MYO6 NQO1 NRGN OSER1 PERP PLBD1 PLVAP PMAIP1 PPP1R15A RGS16 RGS2 RIOK3 RORA S100P
SFN SLC1A4 SLC25A36 SLC2A3 SNHG32 SPAG9 ST13 STC2 TBC1D15 TBPL1 TIMP3 TLR4 TOB1 TOP1 TPBG TPD52L1 TSC22D3 TUFT1 TXNIP TXNL4B UBXN7 UGDH XIST ZFP36

Decreased expression (46):
- SLC39A8 (solute carrier family 39 member 8)
- DLGAP5 (DLG associated protein 5)
- RPS11 (ribosomal protein S11)
- CENPA (centromere protein A)
- ZNF22 (zinc finger protein 22)
- GPM6B (glycoprotein M6B)
- NCAPH (non-SMC condensin I complex subunit H)
- MKI67 (marker of proliferation Ki-67)
- MSMB (microseminoprotein beta)
- KIF20A (kinesin family member 20A)
- CNDP2 (carnosine dipeptidase 2)
- IMPA2 (inositol monophosphatase 2)
- CCNF (cyclin F)
- LUM (lumican)
- NAT1 (N-acetyltransferase 1)
- NTS (neurotensin)
- PTX3 (pentraxin 3)
- METTL3 (methyltransferase 3, N6-adenosine-methyltransferase complex catalytic subunit)
- LOX (lysyl oxidase)
- DCT (dopachrome tautomerase)
- TUBB (tubulin beta class I)
- MLEC (malectin)
- NFKBIA (NFKB inhibitor alpha)
- CXCL8 (C-X-C motif chemokine ligand 8)
- MLANA (melan-A)
- PLK1 (polo like kinase 1)
- SLC16A3 (solute carrier family 16 member 3)
- NOL3 (nucleolar protein 3)
- TFF1 (trefoil factor 1)
- TCN1 (transcobalamin 1)
- CENPF (centromere protein F)
- LRIG1 (leucine rich repeats and immunoglobulin like domains 1)
- CDC25B (cell division cycle 25B)
- ACP3 (acid phosphatase 3)
- TNS3 (tensin 3)
- WSB2 (WD repeat and SOCS box containing 2)
- ALCAM (activated leukocyte cell adhesion molecule)
- CA12 (carbonic anhydrase 12)
- SUV39H1 (SUV39H1 histone lysine methyltransferase)
- CCNA2 (cyclin A2)
- AURKA (aurora kinase A)
- TXNL4A (thioredoxin like 4A)
- PODXL (podocalyxin like)
- SLC4A4 (solute carrier family 4 member 4)
- TLCD3A (TLC domain containing 3A)
- TRIM14 (tripartite motif containing 14)
